Genes Up-Regulated In HD Grade 3 Markers In Human Caudate Nucleus (HG-U133B) GSE3790
Mus musculus, Enrichr library HDSigDB Mouse 2021

Study: GSE3790
Set type: gene signatures collected for Huntington's disease research
Resource: https://www.hdinhd.org/

Genes (874):
Aasdh, Abhd17b, Abi3bp, Acad11, Acbd5, Acer3, Acsl5, Acss3, Adamts9, Adcyap1r1, Aebp2, Afdn, Agtrap, Aida, Ajuba, Ak3, Akap10, Akap14, Alg2, Amer2, Anapc16, Anapc4, Angpt2, Ankfy1, Ankib1,
Ankrd10, Ankrd37, Ankrd40, Ankrd44, Anln, Ano6, Antxr1, Antxr2, Ap1s2, Apbb1ip, Aqp4, Arhgap18, Arhgap21, Arhgap42, Arhgap5, Arhgef26, Arhgef37, Arhgef40, Arl13b, Arl6ip6, Armc3, Arrb1, Arrdc2, Arrdc3, Arrdc4,
Ash1l, Asph, Asxl1, Asxl2, Atf7, Atg4c, Atp11a, B3gat2, B3gnt5, B4galt1, Banp, Bbx, Bcl2l11, Bcl6, Bdh2, Bloc1s5, Bmp2k, Bmpr1b, Boc, Bptf, Btbd7, Btnl9, C1qc, C1qtnf5, Cab39l,
Calcoco2, Cald1, Calhm6, Camk2d, Camta1, Caps2, Capsl, Cavin2, Cbfa2t2, Cbr4, Ccar1, Ccdc117, Ccdc14, Ccdc146, Ccdc39, Ccdc50, Ccdc74a, Ccdc80, Ccdc82, Ccnl2, Ccnt1, Cd109, Cd36, Cdc14b, Cdc26,
Cdc42se1, Cdc73, Cdca7, Cdk13, Cdk19, Cdk5rap2, Cep44, Cep95, Cfap100, Cfap126, Cfap157, Cfap263, Cfap299, Cfap300, Cfap43, Cfap44, Cfap52, Cfap70, Cfap91, Cfap97, Cfl2, Cflar, Cgnl1, Chd1, Chd2,
Chd6, Chdh, Chpt1, Chst5, Chst9, Churc1, Cimap1b, Cimap3, Cipc, Cklf, Cldn11, Clhc1, Clic6, Clk4, Clmn, Cmpk1, Cmtm6, Cmtr2, Cnih4, Cnot6l, Cntn3, Cntnap4, Cntrl, Col27a1, Commd2,
Commd6, Cops9, Coro1c, Cotl1, Cox15, Cp, Cpne8, Cracd, Crb1, Creb1, Creb5, Crebrf, Crebzf, Crispld1, Crtap, Cspp1, Csrnp1, Cstf3, Ctnnb1, Ctr9, Cwf19l2, Cxcl16, Cxxc5, Cybrd1, Cyp2u1,
Cys1, Daam1, Dab1, Dad1, Daw1, Dcaf12, Dcakd, Dcbld2, Dclk1, Dcun1d1, Ddr2, Ddx21, Ddx5, Dennd6a, Dhfr, Diaph3, Dip2b, Dipk2a, Dll1, Dnaaf3, Dnaaf4, Dnah12, Dnah5, Dnah9, Dnai3,
Dnai4, Dnajc1, Dnajc3, Dnal1, Dnali1, Dner, Dock5, Dock7, Dock8, Dock9, Dph3, Dpp10, Dpy19l4, Dram2, Drc1, Drc12, Drc8, Dst, Dtna, Dtx3l, Dubr, Dydc2, Dync1li2, Dynlrb2, Ebpl,
Ecrg4, Edem3, Efcab12, Efhb, Efhc1, Ehf, Eif4ebp2, Elk4, Ell2, Elovl7, Emcn, Emp2, Emx2os, Enah, Enkd1, Enpp5, Entpd2, Entr1, Epc1, Eppk1, Erbin, Ercc4, Ergic1, Ergic2, Ermp1,
Ets1, Etv6, Eya4, F11r, F5, Fahd2a, Fam107b, Fam110c, Fam135a, Fam181a, Fam199x, Fam221a, Fam76b, Fam81b, Fam91a1, Fam98a, Fank1, Far1, Fbxl3, Fbxo15, Fbxo30, Fbxo32, Fbxo8, Fcho2, Fdft1,
Fgd4, Fgfr1op2, Fgl2, Fibin, Fign, Fkbp5, Flt1, Fmn2, Fmnl2, Fnbp4, Fndc1, Fndc3b, Fnip1, Fnip2, Fnta, Foxn2, Foxn3, Frg1, Frmd6, Frmpd2, Gab1, Gabrg1, Galnt15, Galnt4, Garem1,
Gask1b, Gfap, Gfm1, Gimap7, Gkap1, Glipr2, Glis3, Gna13, Gnas, Gnb4, Gng12, Golim4, Golm2, Gon7, Gopc, Gorab, Gpatch2l, Gpbp1, Gpc6, Gpr146, Gprc5b, Gtf2a2, Gtf3a, Gxylt2, Gzf1,
Havcr2, Heatr5a, Hepacam, Herpud2, Hes6, Hip1, Hipk2, Hmgb1, Hnmt, Hnrnpa2b1, Hnrnpc, Hnrnpm, Hoga1, Hps3, Hspb8, Hvcn1, Hydin, Ifit2, Ifit3, Ifngr1, Ift54, Ift56, Ift80, Igdcc4, Igf1r,
Ik, Ikzf1, Ikzf2, Ikzf5, Il17rb, Il17rd, Il1rl1, Ino80d, Intu, Ip6k2, Irag1, Irf2bp2, Irf2bpl, Irx3, Itga2, Itgb8, Itpkb, Itprid2, Itpripl2, Jade1, Jdp2, Kansl1, Kansl1l, Kat2b, Kat6a,
Katnbl1, Kcnmb4, Kctd15, Kctd18, Kctd20, Kctd6, Kdm1b, Kdsr, Kif1b, Kif9, Klf15, Klf3, Klf6, Klf7, Klhl24, Klhl5, Klhl8, Kmt2c, Kmt2e, Krcc1, Krtcap2, Ksr1, Lactb2, Lamp2, Larp7-ps,
Lats2, Lca5, Lcor, Lcorl, Ldlrad3, Leprot, Lifr, Lix1, Llgl1, Lnpep, Lpar3, Lpar5, Lpcat2, Lpp, Lratd2, Lrp10, Lrp2, Lrp6, Lrrc34, Lrrc46, Lrrc58, Lrrc8a, Ltn1, Luc7l, Lysmd3,
Mafb, Mafk, Magt1, Malat1, Maml2, Man2a1, Map3k1, Map3k13, Map3k2, Map3k20, Map3k8, Map4k4, Masp1, Mast4, Mbnl1, Mbp, Mcc, Mcmbp, Mdm2, Mdm4, Med1, Med28, Megf10, Mesd, Mfhas1,
Mfrp, Mga, Mgst1, Mib1, Midn, Mier3, Mif4gd, Mindy1, Mir100hg, Mitd1, Mkln1, Mknk1, Mkx, Mob1b, Morf4l2, Morn5, Mphosph8, Mro, Mrps6, Ms4a7, Msi2, Msrb3, Mtarc2, Mthfd2l, Mtpap,
Mtrf1l, Mturn, Mtus1, Mylip, Mylk, Mylk3, Nabp1, Nadk2, Nampt, Napepld, Nasp, Nav1, Neat1, Nebl, Nedd1, Nfatc2, Nfatc3, Nfia, Nfib, Nfic, Nfix, Nfkbiz, Nhsl1, Nin, Nipsnap3b,
Nktr, Nln, Nmd3, Npas3, Nphp3, Npl, Nsun2, Nsun6, Nsun7, Nt5dc1, Nub1, Nudcd2, Nudt16, Nudt5, Nufip2, Odad2, Odad4, Ofd1, Ogfod1, Ogfrl1, Oma1, Osbpl11, Osgepl1, Osmr, Otud6b,
Otud7b, Oxr1, Pacrgl, Pald1, Pan3, Papln, Paqr8, Pard3b, Pard6b, Parp14, Parp9, Pax6, Pbrm1, Pcdh18, Pcgf5, Pcmtd1, Pcyt1a, Pde7a, Pdgfa, Pdk4, Perp, Pex5l, Pfkfb2, Pgm2, Pgm5,
Phactr2, Phactr3, Phc3, Phkb, Phldb2, Phospho2, Phyhd1, Phyhipl, Phykpl, Pigm, Pik3ap1, Pirt, Pld1, Plekha7, Plekhh1, Plpp5, Plxdc2, Pmp2, Pnisr, Poc1b, Pogk, Poglut3, Pon2, Pou3f2, Ppara,
Ppil4, Ppm1a, Ppm1k, Ppp1r18, Ppp4r2, Ppp4r3a, Ppp6r3, Prdm16, Prex1, Primpol, Prkar1a, Prkar2a, Prkd3, Prkg1, Prkra, Prmt2, Prox1, Prpf38b, Prpf40a, Prrc1, Prrx1, Psat1, Psd2, Ptar1, Pten,
Ptgr2, Ptpn13, Ptpn14, Ptpn21, Qser1, Rab10, Rab23, Rab28, Rab34, Ralgapa2, Ranbp2, Raph1, Rasd1, Rassf4, Rassf8, Rbis, Rbm15, Rbm17, Rbms2, Rbms3, Rbmx, Rbmxl1, Reep3, Rell1, Rev3l,
Rffl, Rftn2, Rfx2, Rfx3, Rfx4, Rgma, Rgs22, Rhoa, Rhobtb3, Rictor, Rilpl2, Rimklb, Rlim, Rnf135, Rnf144b, Rnf149, Rnf182, Rnf19a, Rnf20, Rnf213, Ropn1l, Rpl12, Rpl22l1, Rps27, Rps27l,
Rsbn1, Rsph1, Rsph9, Rtf2, Rtkn, Rufy3, Runx2, S1pr3, Sall1, Sap30l, Sash1, Sav1, Sbf2, Scaf11, Scara3, Sdccag8, Sec11c, Selenop, Selenos, Sema6a, Septin11, Septin2, Septin7, Serbp1, Serf2,
Serpinb9h, Sestd1, Sfmbt2, Sfrp2, Sgms2, Shc4, Shprh, Sipa1l2, Ska2, Skap2, Slain1, Slain2, Slc14a1, Slc16a9, Slc18b1, Slc24a4, Slc25a18, Slc25a36, Slc25a37, Slc26a2, Slc35b3, Slc35f5, Slc38a2, Slc39a11, Slc40a1,
Slc41a1, Slc44a1, Slc44a3, Slc47a1, Slc6a15, Slc7a2, Slco3a1, Smad1, Smad5, Smad9, Smim3, Smndc1, Snap23, Snhg5, Snorc, Snrpn, Snx18, Snx30, Snx9, Socs3, Son, Sowahc, Sox2, Sox6, Sox7,
Sp1, Sp110, Spag17, Spata17, Spata18, Spef2, Spice1, Spidr, Sppl2a, Sptbn1, Spx, Sqstm1, Srsf3, Ssh2, Sspn, St6galnac3, Stambpl1, Stard7, Stat1, Stat2, Stat3, Stk33, Ston2, Stox1, Stt3b,
Styx, Sugt1, Syk, Synpo2, Syt17, Sytl4, Taf1d, Tanc1, Taok1, Tapt1, Tardbp, Tbl1xr1, Tcf4, Tcf7l2, Tead1, Tekt1, Tep1, Tet2, Tex26, Tex9, Tgfb2, Tgfbr1, Tgfbr3, Thoc2l, Tifa,
Timp2, Tjp2, Tlr4, Tmcc3, Tmed10, Tmed5, Tmem106b, Tmem107, Tmem119, Tmem138, Tmem14c, Tmem150c, Tmem218, Tmem232, Tmem267, Tmem33, Tmem64, Tmem65, Tmem67, Tmod3, Tmpo, Tmtc2, Tmtc4, Tnfrsf19, Tnfsf13b,
Tnrc6a, Tnrc6b, Togaram2, Tra2a, Trdn, Trim13, Trim47, Trim56, Trim59, Trmt13, Trps1, Tsga10, Tshz2, Ttc14, Ttc29, Ttll9, Ttyh2, Tube1, Tug1, Twsg1, U2surp, Ube2b, Ube2d3, Ube2h, Ube2q2,
Ube2z, Ufm1, Uhmk1, Uhrf1, Uhrf2, Ulk4, Unk, Usp31, Usp34, Usp40, Usp53, Usp54, Vangl2, Vps13c, Vps54, Vsir, Wac, Wasf2, Wdfy1, Wdr11, Wdr33, Wdr38, Wls, Wtap, Xaf1,
Xpnpep3, Yap1, Yod1, Yy1, Zbed6, Zbtb10, Zbtb20, Zbtb33, Zbtb38, Zbtb41, Zc3h12c, Zc3hav1, Zcchc2, Zcchc7, Zdhhc2, Zdhhc20, Zdhhc3, Zeb2, Zfand6, Zfp62, Zfp91, Zhx1, Zmat1, Zmynd12
